28d GBC
Rattus norvegicus, Enrichr library TG GATES 2020

Set type: genes differentially expressed in rat or human cells and tissues after a compound
Resource: https://toxico.nibiohn.go.jp/english/

Genes (52):
Abcg8 Ablim1 Acot4 Aif1 Akr7a3 Aldh1a1 Aldh1b1 Ankrd44 Arhgef3 Tat Bdh2 Ccdc77 Cdc50b Clec2d2l2 Clec4a3 Cyp4v3 Fabp5 Gys2 Hdc Hsdl2 Il33 Isyna1 Klrg1 Msh3 Ndufaf1
Pilra Pla2g2d Plaat3 Popdc2 Poteml2 Prlr Prpf38b Psat1 Ptgr2 Ptprf Rbp1 Rcan2 Rt1-ec2 Rtn4 Scrn1 Slc22a8 Srd5a1 Stambpl1 Thrsp Tm7sf2 Tmem252 Trim24 Trim65 Ube2b Vnn1
Xpnpep2 Xrn1
